Organism: Homo sapiens
Source: Harmonizome dataset Carcinogenome Chemical Perturbation Carcinogenicity Signatures
Set type: small molecule perturbation
Association: gene-small molecule perturbation associations by differential expression of gene following small molecule perturbation
Measurement: gene expression by L1000 assay

Increased expression (1000):
MCOLN1, PLA2G15, WFS1, MYLK, FHL2, IL1B, SESN1, LRPAP1, DUSP14, DDB2, DYRK3, DRAP1, RELB, P4HA2, CDPF1, H2BC12, CEMIP2, FOXO4, FDXR, PTGS2, DNAJB2, GPC1, IGFBP3, TERF2IP, LRP10,
DHRS2, CADM1, ABHD4, MYO5A, STAT1, CHIC2, INPP1, ZNF79, CXCL2, CCL3L3, CALCOCO1, PLD3, TMEM59, TUFT1, ATF3, STXBP2, PHLDA3, APOL2, SLC2A6, COL7A1, UBQLN2, BLCAP, IRGQ, TNFAIP1, H1-2,
IP6K2, PRAF2, S100A13, EFNB1, PPP2R5B, VPS11, UBE2L6, PMAIP1, ICAM1, SUGCT, ADGRE5, H2AC19, SLCO3A1, TMUB2, IRF1, H2AC6, SKIC2, RBKS, TNIP1, SLC9A1, RNF25, SCAND1, TIMP2, SHFL, ATP6V0D1,
CTSL, PIK3IP1, UFM1, NISCH, DOHH, ITFG1, PAEP, LIN37, ITPKC, TMEM45A, AOPEP, HLA-G, KCTD17, ULK1, SYNC, DUSP10, DDRGK1, TXLNA, ABCC5, HSD17B14, PDGFA, SH3BP5, SIK3, ADAM10, SEC14L2,
STX4, DKK3, CROT, YPEL5, KIAA1614, LCAT, MLLT11, LYPD3, CCDC92, NCF2, HEXA, PRAMEF12, UBTD1, BDKRB2, KRT3, ABHD6, IP6K1, PHTF1, TBX3, CD37, NUCB2, GDI1, PDLIM4, TPST2, CCL20,
EPHA2, EHD1, PLEKHF1, GNAI1, CYB5R1, CDH22, FAT1, NINJ1, GABARAPL1, TRAFD1, ZNF212, PLEKHO2, SPATA2L, LPXN, SMAD3, NEU2, LOC127933115, PGPEP1, VPS9D1, SDC4, ZNF821, CMKLR1, REM1, BMP1, LSR,
BECN1, STARD3, GSDME, AP5Z1, YIPF1, TRNAU1AP, CDKN1B, TRIB1, SIL1, CAB39L, ARSA, ADRA2B, TCIRG1, CRELD1, TNF, ATG4B, MSI1, IDUA, PARP12, ZMAT3, KRT32, ITGAV, BCL2A1, FUT5, PDK2,
LAMB3, ENTPD2, TRIM49D2, AUP1, SLC9A5, H2BC5, TUBG2, KRT6A, MXD4, PERP, TNFSF9, CCL4, TP53I3, SQSTM1, HNRNPC, TMPRSS5, UBE2Q1, GTF2B, NCSTN, KRT17, CDIP1, SFXN3, PHF21A, PSMD2, CTSF,
IST1, SRP14, ZC4H2, SCPEP1, CSRNP2, MED9, APOL1, DNAH17, CDR2L, KCNJ14, NLRX1, CEL, LIMK2, CYP24A1, KIF3C, BSDC1, ZC3H12A, RAB4B, MAF, POLD4, SLC29A3, NAXD, OXSR1, WDTC1, SLC22A1,
FAM90A1, SLC12A4, LOC114841035, IRF9, MMP1, BEGAIN, RNFT1, DAPK3, PANX1, RABGGTA, WNT11, CASP7, PPME1, NACAD, TFE3, YAP1, OPTN, CCL27, ADGRF1, RRAGC, DYRK1B, YIPF3, G6PC2, TIGAR, CYP1A2,
TRIM21, DDA1, ANXA8L1, SERPINE1, ULBP2, SDC3, PDIA2, ZNF446, TBC1D17, LARP6, MVP, PCBP3, PI4K2A, EMC7, MAP1LC3B, COG4, H2BC21, AEN, KDM6B, PIK3R3, IFI27, CLSTN3, STAP2, DNAI4, LILRB5,
ATG13, HLA-B, GRN, ARID5A, AOC2, SLC8B1, CATSPERH, CDKN2B, DAZL, ZC2HC1C, SLC38A7, SLC12A6, PIP5K1C, RNF103, PLCH2, RETREG2, GLRX, TBC1D19, PIGT, PORCN, H2AB2, KCNMA1, PCDHA10, GBA1, SMIM10L1,
SPI1, ATOSB, KRT16, APH1B, CEMIP, IL23A, IER5, SPRR1B, NRIP2, DEFB126, PMP22, SSTR3, SAMD9, ARID5B, ISG20, FUCA1, TEX14, OSTM1, COL4A5, NTAN1, ALOX15B, FKBP1B, TSGA10, SLC25A17, ZNF232,
TAGLN, INSIG2, GPR87, FGR, BMP2, MAPK8IP1, CTSA, H2AC7, TNFAIP8L2-SCNM1, CNPY4, PPCS, TTC21B, ST8SIA5, RNF19A, PDE1B, KLHL24, ACP2, UBXN6, ERCC3, SHC2, TMSB4Y, TASL, JUN, ADAMTSL2, AGRP,
DRD1, PLEKHM2, PIWIL2, VPS16, SAMD14, PKP1, COPZ2, ANKRD44, NR5A1, DLX5, CPA2, CD83, ROM1, MAP1LC3C, FURIN, CD180, ASIC3, CXCL6, FOSB, ELAVL3, CCR9, INO80B, DLX2, PIGQ, TUT1,
FARP2, GPR153, TRIM45, SH2D2A, SMPD1, HECTD3, BAK1, BCL9, WRNIP1, SARAF, APBA3, DEGS1, RALGDS, MAGEA8, TMBIM1, ABCA1, HMGCL, PLA2G4C, BTG3, HLA-A, BCO1, CRYBB1, TAS2R3, PLXNB2, LIMS2,
COL11A1, ZCWPW1, CRX, ATG2A, KRT24, PIGV, C2CD3, DENND2B, EFHC1, ZNF432, PFKFB4, COL4A6, GATA2, HLA-C, KRT33A, TMEM127, SDK2, PTK2B, OLFML2A, RBM41, PGK2, ARHGEF18, PNPLA6, USB1, CES2,
TINF2, KLK1, HDAC9, SLC1A7, TACR2, SMG8, KIAA0319, SLC30A1, MMP24OS, CNTN2, DYNC1I1, IL24, KIZ, IQSEC2, STAMBP, ING4, ABHD14A, HSD17B1, IL22RA1, REEP2, ZNF688, ARAP1, MARCHF2, DOC2B, PRKCZ,
SERPINB8, IGF1R, SLC2A1, GM2A, SRD5A2, TUT7, SIK2, HLA-F, GOLGA8F, TRIM29, SLC26A1, PSMB9, NFKB2, TAAR2, MOGAT3, USP47, CASP9, METTL22, IL17RA, ATP6AP1, NUPR1, TSPAN6, CYTH1, KIR3DL3, KRTAP5-3,
ATMIN, GJB5, APOBEC3C, DNAH2, MAGEA9B, PHKG2, CPLX3, KRT31, ATG9A, BTN2A2, BRF2, PAFAH2, DMPK, DZANK1, BNC1, KCNK1, DPYSL4, CPT2, MUL1, CD70, ESS2, MICAL1, DERA, IL10, KIR3DL2,
EFCAB6, ZFTRAF1, RBCK1, UBXN4, RNASE12, IKZF3, RTF2, ITM2B, SEPHS2, RHBDD3, SSUH2, DNALI1, COL9A2, ZNF365, CCPG1, DHX58, WDR44, YPEL1, TMEM143, GCC2, MICALL1, ZNF536, CTRB2, DGKA, FBXW10B,
IDS, KISS1, RCBTB2, NAGK, FAT2, ASB1, BBS4, DHX40, MMP24-AS1-EDEM2, UBE2A, MILR1, DDX43, MEGF8, QRICH1, ATP6V1E1, VSX1, LZTS3, SMIM29, SLC38A1, PLXNA1, KCTD7, ZNF358, HOXC13, MISP, OR3A3,
CHIA, LIF, HIVEP3, SLC4A3, SEMG2, PEX16, VWA5A, CDCP1, MAPKBP1, HPCAL4, OSGIN1, FBXO2, PKDREJ, PDCD1LG2, SLC50A1, CCDC90B, SLC49A3, IL1A, MMP19, GPATCH3, ADAMTS13, LNPEP, SLC4A1AP, PCDHGA9, TKTL1,
RIOK3, H2BC4, HSD17B3, HCAR3, ST6GALNAC2, MRC1, PLK3, MMP24, GSPT2, WHRN, KRT75, CPSF4, NAA60, C6orf89, RASL11B, SNED1, CLTCL1, KCNJ4, FBXL18, PAGE1, FUZ, PYHIN1, KIF3B, FDX1, NKAPD1,
IFT70A, ZNF112, EVC, NALF1, NFE2L1, MMP27, CAVIN1, FAM13B, PRKRIP1, SUPT7L, USP27X, ISG15, RAP1GAP, DNASE2B, MYH15, PRH1-TAS2R14, TXNL4B, MYL6, HDAC4, PRAMEF13, SNIP1, BAX, GP9, CYP2C19, CYTH4,
STK16, NCDN, HTR6, RNF170, MYO1B, CPLANE2, CELA2B, KCND1, CRYBA2, THBS3, PCYT1B, TNFRSF12A, STK10, MBD1, SYT12, MON1B, DNASE1L1, PTP4A3, LGMN, VAV1, CCND3, ZSWIM8, TDRD12, ADRA2C, CYP11B2,
NINL, BTG1, CCL5, GPR39, PTPRR, IL9R, HLA-DRB1, ADGRG3, AIM2, ARPC2, CARD9, SOWAHC, KCTD2, DUSP8, HTR1E, SPATA20, PODNL1, PILRA, DLX6, PLA2G6, TSR2, OR10H1, ZNF45, SEMG1, IL6,
KLF4, AMOTL2, HHAT, PAOX, EXT2, UBXN7, MMAB, RGS2, AVPR2, ABHD8, CLCN7, ADAM2, ZNF654, UCN, NECAP2, GRM6, TSPYL2, ZMIZ1, HERC3, POMGNT1, OR7A10, COQ8B, NENF, S100A4, ACVR2A,
ATPAF2, IFT46, PXDC1, STARD5, SLC6A7, ST18, CHMP1B, CHKB, IZUMO4, DHCR24, ATP6V0A1, DNAAF1, SLC22A17, ADGRD2, ACKR4, NOMO3, MOSPD1, PINK1, PAX8, NECTIN2, PBXIP1, KIAA0040, ANO2, SEMA6B, GJC2,
AMN, VAX2, HUNK, DHX32, TBX4, TSPAN9, PSMB10, SLC31A2, OXCT2, PFKFB2, ZDHHC11B, PRKACG, ERCC5, HSF2BP, APOL5, HMOX1, POM121L2, MDM2, LOC100652777, TLE6, AJAP1, CEP164, ADAMTS12, AP1G1, KRT6B,
CLTB, SH3PXD2A, SPSB1, ALK, DIPK2B, JAG1, MAGEL2, CREB3L4, TP53AIP1, LRRC49, BTG2, FCGR1A, H2BC11, GPR132, GCH1, PTPRU, AKIRIN1, GPR6, EMC3, PTHLH, PPP1R14D, PLSCR2, INA, ACP5, OR2B6,
MUC6, SLC9A8, DMRT1, ZBED2, PSKH1, DDX19B, TRIM22, BORCS8, DOK2, TEP1, LSP1, DNAJA4, AQP8, LIMD2, TCP11, SIRT2, GCC1, P3H1, LYPLA2, CRYGB, CTLA4, SYF2, SNF8, ATP10D, SFTPA2,
SARM1, OVCA2, TNFSF12, SLC36A1, NGB, SFRP5, SPIN2A, ADAM17, ALDOC, MSX2, SPANXB1, QPCTL, FOLR3, TK2, RHOBTB2, PNLIPRP2, SGSH, PTPRT, H2BC9, HGFAC, SYN3, CPB1, RUSC2, SPEF1, ATRN,
PPIL6, MYCL, VIPR1, AIG1, GALNS, CCNJL, SDCBP, EXTL1, MAPRE3, ZNF14, BCAM, CCDC71, CHRNA10, IER3, PYCARD, LOC124906280, ATG4A, VEGFC, FGF18, ALX3, TFAP2C, PNKD, KRT83, TAPBP, GAS6,
BABAM2, NKG7, PMFBP1, MTMR10, NR0B2, CTSB, PCDH12, RPS6KA6, GRK3, APOBR, CDS2, JPH3, CD22, KIAA0930, CHEK1, SLC20A1, CXCR5, CLN3, TEC, DCX, NEUROG3, FABP2, N4BP1, RECQL, PI4KB,
FNDC4, ZBP1, BUB1B-PAK6, FOLH1, EGFL6, ATP4A, BICDL1, IL25, EPB41L4B, GPR161, PLAU, ONECUT1, IL1RAPL1, RRAGA, APBB1, TMEM265, IQSEC3, CARD14, ZNF835, CCDC33, SLC1A2, CACFD1, RUNX3, UPK2, WIPI1,
PROX1, SLC1A6, GNL1, HSD17B6, SHARPIN, NTN3, MAGEB3, SH3TC2, GHRH, HES2, TSNAXIP1, SLC25A44, BTBD3, ZNF415, INPP5K, SYP, ESR2, GPRC5D, RABEP2, ATP6V0B, LCT, GPR162, MLLT3, HRH3, OR7A17,
DNAI1, FASLG, PAF1, LMAN2L, SV2A, NXPH3, TLE5, ZNF528, CXADR, PIGG, GDPD5, PTK7, EPAS1, EGF, GCHFR, TMEM184C, OR7C2, CPTP, PLXNB3, CASP8, TFEB, KIAA0319L, KIAA0513, CTAG2, FAAP20,
CYP27A1, CD4, SNRNP35, HSD17B2, THAP3, EYA4, CCL18, NPY4R2, DOK7, POU2F3, SUGP1, CDK20, STX11, SYNRG, ANKRA2, IRS1, FAM53C, TRPV4, IRF6, DGKD, EIF4A2, SLC2A4, MT1G, CACNA1C, CLEC4E,
RIPPLY3, CTRB1, TMEM40, S1PR2, PRKAB2, TTC17, LZTR1, LY6G6C, ADRB2, TMEM94, ERLIN2, PANK2, NPHP4, PNRC1, GPR68, CLDN1, AGAP2, PSMB8, TMEM223, SLC25A22, ZMAT5, IL12A, FCHO1, NAGLU, USP36

Decreased expression (964):
LBR, PSMG1, CDC20, CCNB2, UBE2C, DDIT4, PLK1, C1QBP, PCBD1, POLE2, TMEM109, CCNA2, ASPM, KIF14, PSRC1, PARP1, TM9SF3, KIF20A, DCK, CDK1, MCM3, TOP2A, EZH2, CDK4, TCERG1,
TROAP, MYC, DLGAP5, TRAP1, TTK, TIMM9, ECD, NUP205, MAD2L1, IARS1, BIRC5, NCAPG2, CDC45, TKT, MAPK13, MSMO1, MKI67, KIF11, DEPDC1, PRC1, HSPD1, HMMR, PIMREG, HJURP, KIF15,
AKT1, STMN1, MRPL19, ENOPH1, CDK7, CDCA3, KIF4A, HADH, NCAPH, NAT10, CENPA, RUVBL1, AARS1, SPC25, PBK, IPO7, BZW2, TPX2, NOLC1, DSG2, BORA, EPRS1, PYCR1, NT5DC2, TRIP13,
NUSAP1, SDHB, DBF4, CCNB1, FBXO5, TMPO, MYBL2, CDCA4, CHEK2, LSM6, CEP55, PFAS, PRPF4, TACC3, MTHFD1, CPNE3, CDKN3, FBL, INSIG1, LDHD, NUP43, ATG3, CRTAP, NEK2, RPIA,
GPHN, LMNB1, RACGAP1, IMPDH2, HNRNPA2B1, VRK1, ANAPC1, GINS2, SLC35F2, SLC2A4RG, CDCA8, ABCE1, AURKB, AURKA, EIF3E, G3BP1, MRPL3, CDC25C, APPL1, SPAG5, PRKDC, HMGB2, PDSS1, EXOSC8, PTGES3,
PRMT3, LSM2, CCNF, KIF23, ACOD1, CCT5, GCSH, CCT4, DTYMK, MTHFD2, NUP85, NPM3, NCK2, SNRPD2, DDX46, TDP1, HACD3, KIF2C, EXO1, CENPE, ZMYM1, DHX29, DNM1L, PAFAH1B3, ELOVL6,
RBM28, AIMP1, MELK, ERCC6L, MCTS1, RBMX, SNRPA, PUF60, KIF18B, KIF18A, UCHL5, CASP8AP2, DEK, TOMM70, PAXIP1, PARPBP, PUS1, SLIRP, MPHOSPH9, BARD1, OIP5, TAC4, TSEN2, PHGDH, MRPL16,
TMEM168, CENPU, APOO, MRPL12, POLA1, PAICS, RFC3, UBE2S, FOXM1, NUP37, PPRC1, ABHD10, RUVBL2, MCM10, MPZL1, PYGL, IPO4, CHAF1B, MCM6, IDE, TMEM243, ELAVL1, RIOX2, XPOT, HAUS4,
SEPHS1, CUTC, MIS18A, AMDHD2, NME4, ANXA7, ANP32B, CKS1B, KIAA0586, MRPS16, CETN3, CLNS1A, NDC1, NUP133, CCT6A, MTERF3, NUDT3, LOC112694756, SUV39H1, ITGAE, UXT, CRLF3, ASF1B, PMS1, SLC29A2,
PCCB, XPO1, SYPL1, NDUFS4, CENPN, NEIL3, FANCI, TP53RK, NPM1, ZNF146, SKA1, SSBP1, NDC80, PSMA3, PSIP1, SLC25A40, MTREX, CKAP5, SETD5, NOL8, MED28, EBNA1BP2, MCUR1, CCDC59, TRIM28,
DDX50, KIFC1, ZFAND1, MNAT1, NQO2, NHP2, MRPL58, MTA1, WDR12, POLE3, CDT1, CYREN, PGM1, GTF2A2, SPDL1, HDAC2, UTP20, COASY, TARBP1, HMGCS1, RABEPK, GLRX5, ZDHHC6, MRPS2, FIRRM,
LRPPRC, MRPL15, COMMD10, IMPDH1, CDK6, FAM216A, PPA2, TK1, ECT2, SRMS, BLM, NUP54, PDS5A, CKS2, RBM14-RBM4, H2AZ1, MDC1, COQ3, MRPL42, CENPF, USP13, NUP93, CCNC, SNRPE, SCD,
TMEM38B, GPSM2, MOCS2, GAR1, VDAC1, FER, GARRE1, TRMT11, ERH, HNRNPAB, LPGAT1, RTRAF, FXN, PTTG1, UCK2, HSD17B11, ANP32E, TBP, NDUFB6, CSE1L, ACOT9, DNAJC5, PARP2, CAND1, ARHGAP19,
RRM1, RPL35, HNRNPDL, ATP6V1D, AK4, NSMAF, RMI1, IPO5, IARS2, FKTN, NARS2, PRMT5, TUBGCP3, PLK4, LDHA, MRPS35, GINS1, FDFT1, SUB1, HMGB1, BRD7, NCAPD3, SEH1L, HNRNPM, PUS7,
CKAP2, IMMT, DCTD, TRMT5, NTAQ1, SUPT16H, LYPLA1, MRPS27, ADSL, SEMA4D, IFRD2, NCAPD2, DARS2, HNRNPA3, FASTKD3, NUP107, TP53, BRIX1, GTSE1, TOP2B, ATAD2, ATP5PO, SRSF2, TIPIN, LSM5,
POLA2, SRSF3, BATF3, RAN, KIFBP, DNAJC9, CYCS, COQ2, NPR2, CISD1, CENPI, SRP72, GEMIN2, GET1, VANGL1, SET, TMED10, CBX3, PAGR1, TUBGCP4, GPD1L, ENY2, AP1AR, MDN1, NDUFAF4,
LSM3, GTPBP6, CEP43, CARM1, FKBP5, JADE1, MRPL48, ANAPC10, PDCD2, SYNCRIP, APEX1, SYNE2, UBE3C, BOP1, MCM5, THOC7, HSP90AB1, HNRNPD, NSA2, GNAQ, LARS1, DNAJC2, TMEM267, CENPX, BLMH,
LOC124905557, NELFB, DNM1, VBP1, HPRT1, GMPS, DYNC1H1, AFG3L2, NIT2, CHL1, ENO1, TFDP1, USPL1, ITGB3BP, EIF4E, HNRNPF, ABCC4, CNIH1, DNAAF2, MSH6, MCRS1, FAF1, HMGN4, MBNL1, B4GAT1,
ZNF207, ARL6IP1, SSR3, DCTPP1, PUS7L, SRPK1, THEM6, SLC7A1, TMEM126B, CBFB, HSDL2, EEF1E1, POLR3K, EPN2, UIMC1, MED21, UAP1, REPIN1, CCNB1IP1, GRB14, DPY19L4, TARS1, APIP, KPNA2, CDC6,
ELP4, PSMG2, UBR7, CDC42BPB, ERLIN1, CAPRIN1, LRRC20, SLC25A10, TUBG1, MCM4, TTC27, FBXO17, SLC25A5, ARHGDIB, NOP16, SLC37A4, DDX39A, OXSM, ZNF83, SREK1, PHKB, AHSA1, YES1, LARP1, SSRP1,
BDH1, MAPKAPK3, CCT7, XRCC6, DONSON, RAI1, AGMAT, CANX, HSPE1, PLSCR1, GTF2E2, PTPN3, CPAP, EXOSC9, POLD1, U2SURP, KIF20B, CLOCK, FABP5, KPNA3, CSTF3, PSMD14, PNN, PDHA1, IGFBP7,
FAM20B, SLC4A1, SLC27A5, PPIH, AXIN1, HOXC6, TRIM27, SNUPN, WAPL, PCMT1, DNMT1, ENTR1, RIDA, PRPF8, TBL1XR1, ALDH18A1, SHMT1, STAT5B, TUBB, PPP1R14B, PTBP1, KAT8, PPA1, ECPAS, RNPS1,
CS, PPP1R26, NAA15, HOOK1, RBBP4, CDK2, NFYA, TALDO1, EPCAM, KIF22, MRPL11, SNRPG, CHRNA5, SMC4, RPL36AL, IMPA2, TXNDC5, SNX5, FANCC, PDZD8, RWDD1, ANKRD17, HEATR1, GNL3, CACYBP,
DHTKD1, VTI1B, PA2G4, MRPS17, HSPA8, HDDC2, MAK16, SELENOT, PRPF19, DNPH1, ATP5F1C, PRMT1, USP14, MSH2, RAB25, RPP30, CNTRL, STX17, NSD2, ZWILCH, PAK1IP1, DMAC2L, HSP90AA1, ANKRD27, NIPSNAP2,
CNDP2, GEMIN4, DKC1, HMGN1, EIF3H, CPSF6, SNRPF, PRPF39, SDAD1, JADE2, CCNI, AUH, CUL1, SLC35A5, HMGA1, TIMM23, LARP4B, DNA2, DYNLT1, PMP2, NOAZFP, COPS4, POLE, USO1, NXT1,
TOMM22, LRP8, RBM3, SCML1, AIFM1, POP5, PCLAF, GDI2, MRS2, NUP155, PPARG, SAE1, BICD2, EIF4ENIF1, BSPRY, AIMP2, NCAPG, TOMM6, MCM7, EML4, CWF19L1, MAP3K4, HLTF, SIVA1, CCT3,
NIPSNAP1, SPX, DAZAP1, RAB33B, FKBP3, LARP7, EIF4EBP1, AGPAT1, ALG6, TWNK, DHFR, VWA8, DSCC1, TOMM20, DNAJB1, IFITM2, MMS19, RAD21, ACYP1, SIGMAR1, CLN6, RAD23B, RAMP3, ACTR6, NMD3,
EIF2B3, UBAC1, PPP2R5D, STAG2, ATP5F1B, TAOK3, NNT, GRSF1, PSMA1, NOL11, YEATS4, DDX54, RPA3, SH3D19, RPL18, PMPCA, ARHGAP11A, ASNS, SMYD2, YKT6, ZNF26, SMARCC1, RACK1, OLA1, WDR3,
NTHL1, DCP1A, LYRM4, HDHD5, GMDS, RFC2, THAP11, GSPT1, WASF3, PCOLCE2, CBR3, NAE1, SAP30, SETD3, OAT, VDAC3, MAPKAPK5, MRPL39, WDR43, ATG5, CEP192, STOML2, SLC25A32, EIF2D, GART,
YARS1, CTPS2, MXD3, NOC3L, KATNA1, SERPINH1, NEK4, RSL24D1, RHOBTB3, UTP18, SINHCAF, ARL5A, LSM4, XRCC5, RPS5, NUDT21, MAT2B, CEBPD, NSMCE4A, ARHGDIA, LSM7, TRIP10, MAPKAP1, TRA2B, ZBTB35,
PGAM4, SKIC8, GPN3, MRPL23, SEC23A, USP1, UQCRC2, METTL4, GSTO1, BUB1, AGO2, GYG1, SPTLC1, ARPC1A, MRPS7, RCC1, EIF2S1, CAPN15, BMPR1A, KDELR2, FOXO3, PDCD11, RRS1, POT1, DNMT3B,
SRSF9, RPP40, PIGH, SMARCD3, UBA2, AHCY, USP39, ENOSF1, FEN1, PEX3, PUM3, TNNT1, RBM6, RFC4, CILP, CSPG5, GATM, SUCLG2, GTF3C4, ACLY, MAP3K1, RANBP1, CAPZA2, HNRNPR, RAD50,
ESD, ELANE, MRPS18B, SUMF2, RHOT1, PXMP2, MKRN2, NDUFAB1, TGFBR2, ELAC2, INPP5E, HDGFL3, NUBP2, ENG, SLIT2, PCBP1, MTFR1, TMOD3, BMS1, DCXR, TASOR, LUC7L2, UBA5, PCDHB16, RNF130,
RBBP7, UNG, TSPAN14, KIF2A, SULT1E1, DDX10, NDUFB2, PEBP1, PLA2G2A, CYP51A1, DHRS11, ELOVL2, PALB2, DPM2, FPGS, GLOD4, GTF3C3, SEC13, HNRNPA1, SEC61G, ZNF22, PSMD8, SNRPD3, CREG1, IRAK1,
PTBP3, IGF2BP2, DENR, PRRC2B, FOXRED2, AP3B1, CASC3, THRAP3, MACROD1, ZBTB24, PAPOLA, FRAT2, EVL, GADD45GIP1, PROSER1, RBMS3, GALP, ADISSP, NEFM, UQCR10, BCLAF1, SORD, GGT5, EIF4A1, SHMT2,
RRM2, SRSF6, DCPS, KDM1A, CCT8, PTMA, ALG5, CISH, DCLRE1A, TAF15, MED22, ZWINT, GTF2H5, SCCPDH, EEF1B2, SHCBP1, PYCR3, CDC23, ITM2A, PARVB, EDNRB, IBTK, MCUB, IDI1, SF3B3,
UCKL1, MRTO4, GRID1, GABPB1, NUP153, RXYLT1, OXA1L, SMYD5, HAPSTR1, WASHC4, PSME3, DLAT, PSAT1, LTF, DUS4L, DDX56, RAD54B, SREBF1, TMEM14A, COX16, DNAJC24, NUBPL, PSMD6, NUP98, PDIA5,
TPR, GMPPB, CD302, CHORDC1, COX10, FUS, MCM9, CENPM, MRPL24, LY6E, MRPL37, DDX1, ASAP1, MSL2, SPRY2, ANAPC5, EIF3J, CD58, CCT2, TCOF1, SIRPG, SRSF1, MRPL17, NEK7, SMC3,
CEP85, EMC2, GAPVD1, TYRO3, PDCD5, RPN1, HSPA14, MGLL, TUBA1B, DCAF10, MRGBP, TMX1, RPL17-C18orf32, RPP25

Gene set: CRCGN017_MCF10A.WT.HP_24H:C20
mitoxantrone 3.33 um perturbation at 24 h in MCF10A.WT.HP (Carcinogenome)
